# MGS1193 Murine age2mo heart atria v centricles GSE46496

Organism: Mus musculus
Source: Enrichr library SysMyo Muscle Gene Sets
Set type: genes differentially expressed in disease samples or models against controls
Resource: http://sys-myo.rhcloud.com/

Up-regulated or higher (189):
Scel, Cfh, Ecm1, Creb3l2, Slco1a4, Tppp, Sln, Gm11627, Rspo1, Abat, Vwf, Krt19, Adh1, Id2, Rnf141, Arxes2, Adamts15, Smad6, 4930512H18Rik, Ptgs1, Cdh11, Cpe, Nudt4, Bgn, Cacna2d2,
Psip1, Gltp, Golm1, Efemp1, Ptgfrn, Rgs3, Armcx2, Abi3bp, Srd5a3, Stmnd1, Cib2, Lrrc75b, Tmem163, Pde9a, Slit3, Cd207, Sds, Pxdc1, Hamp, Lad1, F2r, Plagl1, Scrn1, Csrp2, Slc7a7,
Enpp6, Foxc1, Eng, Gng2, Myl4, Dmkn, Ephx1, Adgra2, Fgl2, Adgrg6, Sytl2, Mgp, Maged1, Nap1l5, Podn, Rcn3, Fxyd3, Tmem98, Gpm6a, Sgce, Sulf1, Dkk3, Stard10, Kazald1, Dpysl2,
Slc39a8, Gprasp2, Cyria, Adm, Psd3, Mrps6, Ntm, Pdlim4, Etv1, Prkag2, Kcnc2, Clu, Crip1, Plvap, Akr1b8, H19, Fam114a1, Cxcl13, Sertad4, Ntsr2, 2010204K13Rik, Comp, Ica1, Ece1, Igfbp5,
Tbx5, Rbm19, Atp1b3, Fgf7, Ecrg4, Armcx1, Vdr, Zfp579, Adh6b, Upk3b, Aldh1b1, Flrt2, Cd44, Bmp10, Olfm1, Dcn, Msln, Plxna4, Peg3, Wasf1, Pam, Nkain4, Tppp3, Ppl, Ctla2a,
Rcn1, Adcy1, Rpp25, Stk26, Hpgd, Vsig4, Irag1, Lrrn4, Serpine2, Cyp1b1, Igfbp4, Pum3, Vim, Upk1b, Sphkap, Dpp4, Muc16, Zc3hav1l, Rbms3, Chrdl1, Opcml, Mlana, Cemip2, Cnn1, Dhrs7,
Ahnak2, Fgf12, Bnc1, Ahsg, Pdk3, Npr3, Apoe, Gpx3, Atp6v0e2, Lmntd1, Nr2f1, Aebp1, Rxfp1, Tmem108, Cldn23, Foxp1, Ryr3, Tmem176b, Phkg1, Smoc1, Igsf23, Tmed3, Cytl1, Cacna1h, Camk1d,
Timp2, Fmo2, Dap, Vit, Fras1, Cst9, Smarcd3, Rps6ka6, Tcf21, Fbln1, Gas6, Mybphl, Npy1r, Krt7

Study: GSE46496
